Set: Ponatinib_NCI-H596
Species: Homo sapiens
Database: Harmonizome dataset Tahoe Therapeutics Tahoe 100M Perturbation Atlas
Description: Ponatinib perturbation in NCI-H596 cell line (Tahoe Therapeutics)
Set type: drug perturbation
Association: gene-drug perturbation associations by differential expression of gene following drug perturbation
Measurement: gene expression by RNA-seq

Increased expression (100):
HSP90B1, FNDC3B, ATP13A2, ZNF292, HSP90AB1, UBR5, HELZ, MT2A, HNRNPU, CARD16, PNISR, RPL26, SNX9, GPC6, RAB7A, WDR45B, SBF2, IGF2, RPS8, RPLP1, HUWE1, POLR2A, MDM2, RPS16, WASF2,
ANKRD12, SMG1, ARFGEF2, MBNL1, PRRC2C, RBM25, EIF1, NCOR1, SQSTM1, UBE2K, NPC1, ROBO1, ZFAND3, SP100, ARIH1, YWHAB, KAT6B, BIRC6, CD109, RPLP2, TMTC2, SMURF1, ATRX, SPATA13, HNRNPA2B1,
CANX, CEMIP, ANKRD11, SRPK2, SPTBN1, KRT8, SNTB1, DSCAM, ASH1L, STAG2, SMYD3, PDPK1, NAMPT, NDRG1, IMMP2L, EGFR, RERE, YAP1, KMT2E, HILPDA, ERRFI1, SERPINE2, ERO1A, MCL1, HNRNPK,
MAML2, NAV2, TM9SF3, MYCBP2, B4GALT5, CDC42BPA, FMNL2, CDC73, RPL23, MAP4, AFF4, GLS2, KHDRBS1, PPFIBP1, ARHGEF12, NF1, MED13, EPS8, RUNX1, LDHA, ITGB1, PTPRJ, ANXA2, NBAS, ENO1

Decreased expression (100):
- ROBO2 (roundabout guidance receptor 2)
- HMGA2 (high mobility group AT-hook 2)
- VIM (vimentin)
- PABPC1 (poly(A) binding protein cytoplasmic 1)
- ASPH (aspartate beta-hydroxylase)
- RPS6 (ribosomal protein S6)
- TMSB10 (thymosin beta 10)
- RPL35A (ribosomal protein L35a)
- PDE4D (phosphodiesterase 4D)
- NPAS2 (neuronal PAS domain protein 2)
- IGF2BP2 (insulin like growth factor 2 mRNA binding protein 2)
- HNRNPC (heterogeneous nuclear ribonucleoprotein C)
- P4HA1 (prolyl 4-hydroxylase subunit alpha 1)
- PDLIM5 (PDZ and LIM domain 5)
- CDH13 (cadherin 13)
- TPM4 (tropomyosin 4)
- GBE1 (1,4-alpha-glucan branching enzyme 1)
- ERC2 (ELKS/RAB6-interacting/CAST family member 2)
- GCC2 (GRIP and coiled-coil domain containing 2)
- CD55 (CD55 molecule (Cromer blood group))
- LAMA4 (laminin subunit alpha 4)
- ACTG1 (actin gamma 1)
- GPBP1 (GC-rich promoter binding protein 1)
- RBPJ (recombination signal binding protein for immunoglobulin kappa J region)
- SEC31A (SEC31 homolog A, COPII component)
- AKAP13 (A-kinase anchoring protein 13)
- DCBLD2 (discoidin, CUB and LCCL domain containing 2)
- NFAT5 (nuclear factor of activated T cells 5)
- FN1 (fibronectin 1)
- GOLGA4 (golgin A4)
- ZSWIM6 (zinc finger SWIM-type containing 6)
- FLNB (filamin B)
- AKAP12 (A-kinase anchoring protein 12)
- GPRC5A (G protein-coupled receptor class C group 5 member A)
- PLEKHA5 (pleckstrin homology domain containing A5)
- MAP4K4 (mitogen-activated protein kinase kinase kinase kinase 4)
- PICALM (phosphatidylinositol binding clathrin assembly protein)
- NALF1 (NALCN channel auxiliary factor 1)
- SETD5 (SET domain containing 5)
- TPT1 (tumor protein, translationally-controlled 1)
- TBC1D8 (TBC1 domain family member 8)
- PTEN (phosphatase and tensin homolog)
- WSB1 (WD repeat and SOCS box containing 1)
- TNS3 (tensin 3)
- PLCB1 (phospholipase C beta 1)
- OGA (O-GlcNAcase)
- TCF7L2 (transcription factor 7 like 2)
- GAPDH (glyceraldehyde-3-phosphate dehydrogenase)
- ATXN1 (ataxin 1)
- ZBTB20 (zinc finger and BTB domain containing 20)
- MBD5 (methyl-CpG binding domain protein 5)
- MACF1 (microtubule actin crosslinking factor 1)
- USP34 (ubiquitin specific peptidase 34)
- PSD3 (pleckstrin and Sec7 domain containing 3)
- PKM (pyruvate kinase M1/2)
- PTK2 (protein tyrosine kinase 2)
- PTMA (prothymosin alpha)
- RPL15 (ribosomal protein L15)
- LARP1 (La ribonucleoprotein 1, translational regulator)
- MYOF (myoferlin)
- FHIT (fragile histidine triad diadenosine triphosphatase)
- ARHGAP32 (Rho GTPase activating protein 32)
- EGR1 (early growth response 1)
- ALCAM (activated leukocyte cell adhesion molecule)
- ARID1B (AT-rich interaction domain 1B)
- KMT2C (lysine methyltransferase 2C)
- RPS19 (ribosomal protein S19)
- CDH11 (cadherin 11)
- BRIP1 (BRCA1 interacting DNA helicase 1)
- ARHGAP26 (Rho GTPase activating protein 26)
- ERBIN (erbb2 interacting protein)
- EZR (ezrin)
- FNIP1 (folliculin interacting protein 1)
- EXT1 (exostosin glycosyltransferase 1)
- MMAB (metabolism of cobalamin associated B)
- SERPINE1 (serpin family E member 1)
- RPL37 (ribosomal protein L37)
- ITGA6 (integrin subunit alpha 6)
- LPP (LIM domain containing preferred translocation partner in lipoma)
- RAD51B (RAD51 paralog B)
- RPS13 (ribosomal protein S13)
- RPS3 (ribosomal protein S3)
- PPP2R5C (protein phosphatase 2 regulatory subunit B'gamma)
- LMO7 (LIM domain 7)
- SLTM (SAFB like transcription modulator)
- TTC3 (tetratricopeptide repeat domain 3)
- LRRFIP1 (LRR binding FLII interacting protein 1)
- MYO1E (myosin IE)
- PDIA3 (protein disulfide isomerase family A member 3)
- CDK6 (cyclin dependent kinase 6)
- P4HB (prolyl 4-hydroxylase subunit beta)
- SND1 (staphylococcal nuclease and tudor domain containing 1)
- UBE2D3 (ubiquitin conjugating enzyme E2 D3)
- PRKCA (protein kinase C alpha)
- PGK1 (phosphoglycerate kinase 1)
- EEF2 (eukaryotic translation elongation factor 2)
- NKD1 (NKD inhibitor of Wnt signaling pathway 1)
- JMJD1C (jumonji domain containing 1C)
- PRELID2 (PRELI domain containing 2)
- CPEB4 (cytoplasmic polyadenylation element binding protein 4)
